# CPC001 VCAP 6H-rottlerin ncgc00025228-11-10.0

Organism: Homo sapiens
Source: Enrichr library LINCS L1000 Chem Pert
Set type: genes differentially expressed after treatment with a drug or compound
Resource: https://clue.io/

Up-regulated or higher (18):
- PYCR1 (pyrroline-5-carboxylate reductase 1)
- TLCD3A (TLC domain containing 3A)
- CA12 (carbonic anhydrase 12)
- CLU (clusterin)
- NOTCH1 (notch receptor 1)
- ENSA (endosulfine alpha)
- ATG13 (autophagy related 13)
- ARHGAP28 (Rho GTPase activating protein 28)
- IGFBP1 (insulin like growth factor binding protein 1)
- AOX1 (aldehyde oxidase 1)
- GJB3 (gap junction protein beta 3)
- ODAD2 (outer dynein arm docking complex subunit 2)
- CCHCR1 (coiled-coil alpha-helical rod protein 1)
- DSG2 (desmoglein 2)
- KLHL21 (kelch like family member 21)
- IMPG1 (interphotoreceptor matrix proteoglycan 1)
- ADH5 (alcohol dehydrogenase 5 (class III), chi polypeptide)
- ZWILCH (zwilch kinetochore protein)

Down-regulated or lower (6):
ARHGAP25, SMNDC1, FKBP1A, CD52, ERBB3, APEH
